Organism: Homo sapiens
Source: Enrichr library HDSigDB Human 2021
Set type: gene signatures collected for Huntington's disease research
Resource: https://www.hdinhd.org/

Genes (21):
IFITM2, UHMK1, PTPRG, CD93, SRGN, ANXA2P2, RPL15, TIE1, IFITM3, ANXA2, PSMD6, APLNR, ICAM2, CXCL12, VWF, C2CD2L, IFITM1, COL4A2, SOX7, B2M, EMCN

Gene list: Expression In Cerebellum Of Spinocerebellar Ataxia 7 Mice GSE9914
Study: GSE9914
